MAP2K1 knockdown 96h A549
Homo sapiens, Enrichr library L1000 Kinase and GPCR Perturbations

Set type: genes differentially expressed after knockdown, knockout, mutation or overexpression of the named gene
Resource: https://clue.io/

Up-regulated or higher (300):
ABCB11, ABHD8, ACOT11, ACVR1B, ADARB1, AGAP2, AGER, AGL, AMBRA1, ANGEL1, ANKS1B, ANP32CP, ANXA11, AOC4P, AP3M2, AP5S1, ARHGAP33, ARHGEF15, ARMC9, ASCL3, ASMT, ASMTL, B4GALT7, BAP1, BBS9,
BMPR2, BRD4, BTNL2, C1orf159, C3orf36, CA5A, CACNA1E, CACNA1G, CCDC28B, CCDC40, CCDC57, CCDC71, CCDC87, CCHCR1, CCK, CCT8L2, CD101, CDH12, CDK13, CEACAM3, CEP41, CES1P1, CFAP46, CHD4, CKB,
CLBA1, CMKLR1, CMTR1, CPTP, CSF3, CTDNEP1, CYP4F8, CYP7B1, DALRD3, DCLK2, DDO, DICER1, DNAH6, DNAH9, DNAI1, DOCK6, DPYSL4, DRC11, DTX3, DUSP26, EDA, EFCAB6, ELAC2, EPN3, FAM106A,
FGF8, FKBP6, FLAD1, FLJ11710, FOXP3, FRMD4B, FUZ, G3BP1, GABARAP, GABARAPL3, GCKR, GDAP1L1, GDAP2, GIT1, GLB1L, GLP1R, GNL1, GPR4, GPR50, GRK1, GRTP1, GSN-AS1, GTF3C4, GUCY1A2, H1-6,
H2BC13, HAAO, HDAC6, HHLA1, HNF4A, HOXA11, HOXD13, HOXD9, HTR1A, HTT, HYDIN, IFNA21, IFT27, IFT56, IL12RB1, IL25, IL9R, INF2, INKA2, INTS1, IQCC, IQCK, IQSEC2, ISG20L2, JUN,
KCNA4, KDM4A, KDM6B, KHSRP, KIR2DL1, KIR2DS4, KLHL18, KLHL35, KPNA6, KRT38, KRT8, KRT81, L2HGDH, L3MBTL1, LMNA, LOC100093698, LOC647070, LRRN2, LSAMP, MAGOH2P, MAP2K5, MASP1, MAST2, MED12, MEP1B,
MGC2752, MICOS10P1, MIF, MMACHC, MMP16, MMP25, MOGAT2, MORN1, MSH3, MUC6, MYCT1, MYH14, MYL10, MYO9B, NBR2, NENF, NEURL1, NKIRAS2, NPPA, NPVF, NR2F6, NRSN2, NUP214, OPRD1, OR3A1,
OR7C1, OR7E47P, OSBPL7, OTUD4, P2RX2, PARP3, PBRM1, PCDHA2, PCDHA9, PCDHGA1, PCDHGA8, PDCD1, PDCD11, PDE3A, PGLYRP4, PHAF1, PKDREJ, PKN2, PLCH2, PMFBP1, POU3F1, PPARA, PPFIA2, PPP1R10, PPP2R5D,
PRKACG, PROC, PSG1, PSG11, PSMC1, PTPRT, QTMAN, RAB36, RABGGTA, RAD54L2, RANBP3, RARB, RASAL2, RERGL, RFPL1S, RFX3, RGS12, RGS6, RGSL1, RPL9, RPS28, RPS6KB2, RRP1, RSPH6A, RTEL1,
SCIN, SCNN1A, SDK2, SEMA3D, SEMG1, SH2B2, SHC3, SLC2A4, SLC39A2, SLITRK2, SNCAIP, SNX27, SPAG8, SPAM1, SPTBN5, ST20, STXBP5L, SYNGR4, SYT5, TAAR2, TACR1, TAF1, TAF13, TBCD, TFPT,
TGM4, TMEM63A, TMEM8B, TMEM94, TNFRSF13B, TOE1, TONSL, TOX, TRAPPC9, TRIM26, TRPV5, TTC12, TTLL12, TTLL5, TULP2, UBE2B, UBE2D2, UCP3, ULBP1, USP5, VIPAS39, VIPR1, VPS33B, WAS, WDTC1,
WNT6, XPNPEP1, YY1, ZBTB22, ZBTB43, ZFP2, ZIC4, ZMYM1, ZNF133, ZNF134, ZNF221, ZNF287, ZNF324, ZNF358, ZNF362, ZNF419, ZNF444, ZNF473, ZNF606, ZNF787, ZNF79, ZNF8, ZNF839, ZSCAN12, ZSCAN5A

Down-regulated or lower (300):
AANAT, ABCC2, ADAM18, ADAMTSL2, ADARB2, ADRA1A, ADRB1, ADRB2, AGFG2, AIFM1, ALG13, ALOXE3, ANKZF1, ANTKMT, APAF1, AQP5, AQP7, ARK2N, ARMCX4, ATAD5, ATP11A, ATP5MG, AVPR1B, AVPR2, B3GNT4,
BCAP29, BCL2L11, BEAN1, BLVRA, BNIP3, C1orf174, C1QBP, C9orf40, CALM2, CASQ2, CATSPERG, CBL, CCAR2, CCDC22, CCR10, CCR6, CDC25C, CDK7, CDKL3, CDKN2D, CENPO, CHML, CHRNA4, CHST3, CINP,
CLDN9, CLEC4M, CLK3, CNTNAP1, COA1, COQ10B, COQ7, COX7C, CRADD, CRHR1, CRHR2, CT55, CTC1, CYP2U1, DARS2, DCAF17, DELEC1, DGKQ, DIAPH3, DIS3, DLK2, DNAJC9, DOCK5, DOCK9, DRD4,
DTNB, EDA2R, EDIL3, EEF1A1, EEF1A2, EEF1G, EIF3F, ELP1, EMC1, ESRRA, ETV2, EXOSC1, F2RL3, FAM13C, FAM149B1, FAM76A, FANCA, FBXL8, FBXW10B, FCN2, FGF17, FGF3, FKRP, FOXE3, FOXL1,
FRMD8, FUT9, GABRQ, GARNL3, GFER, GIPR, GIT2, GLE1, GLRA1, GNGT1, GPR135, GPR173, GPR75, H2AP, H2BC15, H3C1, HABP4, HCRTR1, HES2, HIVEP3, HTN3, HTR7, HTR7P1, ICMT, IFNA6,
IGH, IL19, IL27RA, INPP5B, INSL6, INSRR, JAK3, JPH2, KAZALD1, KCNC4, KCNJ13, KCNJ14, KCNJ9, KCNK10, KIF25-AS1, KIR2DL5A, KIR3DX1, KISS1, KLHDC4, KLRA1P, KREMEN2, KRI1, KRT37, KRT83, KSR1,
LBX1, LCOR, LGALS13, LHB, LHX5, LILRA1, LIMK1, LINC01963, LOC100129648, LOC100130354, LOC100130741, LOC100131532, LOC100287483, LOC100506571, LOC400084, LPO, LRAT, LRRC8E, LY6G5C, MAN1A2, MAPK4, MDM4, MED14, MINAR1, MIP,
MOS, MPL, MRPS16, MTHFR, MUC7, N4BP2L2-IT2, NIN, NOL10, NOP14-AS1, NPHP4, NR2E3, NRP2, NUDT13, NUDT21, OGG1, OPRM1, OR10C1, OR2J2, OR7C2, OSGEPL1, OSGIN2, P3H3, PAOX, PAX1, PAX3,
PAX9, PCDHGA11, PECR, PGGT1B, PIN1P1, PITX3, PIWIL2, PLEKHH3, PLIN1, POLR2C, POU3F3, PPIA, PPIAL4A, PPIG, PRKAG2, PRPF38B, PRSS53, PSORS1C1, PUF60, RAB3D, RBM26, RBM34, RER1, RGR, RHBDL1,
ROS1, RPL12, RPL13, RPL21, RPL24, RPL7, RPL7A, RPLP0, RPS13, RPS15, RPS19, RPS20, RPS24, RPS29, RPS6, RREB1, RRM2, RSRC2, S100G, SAA3P, SAGE1, SAMD4A, SCAND2P, SCLY, SFSWAP,
SLC19A4P, SLC25A42, SLC66A1, SLC9D1, SLCO1A2, SMAD5-AS1, SMARCD1, SMIM2, SMR3B, SNRNP27, SNTG2, SOS2, SPHK2, SSX3, STAMBPL1, STOML2, SUPT20H, SVIL, SYDE1, TADA2A, TAL1, TAP2, TBL1Y, TCF3, TCL6,
TGS1, TMLHE, TP63, TRIM3, TRIM5, TSPYL2, TTC21B, TXNRD1, UCN, UQCRB, VPS13B, VPS13D, VSIG10, WDHD1, WDR59, YKT6, ZBTB14, ZBTB32, ZCCHC4, ZNF174, ZNF276, ZNF41, ZNF484, ZNF771, ZWINT
